# STOM

Organism: Homo sapiens
Source: Harmonizome dataset CM4AI KOLF21J CRISPRi Gene Perturbation Atlas
Set type: gene perturbation
Association: gene-gene perturbation associations by differential expression of gene A following perturbation of gene B
Measurement: gene expression by RNA-seq

stomatin. This gene encodes a member of a highly conserved family of integral membrane proteins. The encoded protein localizes to the cell membrane of red blood cells and other cell types, where it may regulate ion channels and transporters. Loss of localization of the encoded protein is associated with hereditary stomatocytosis, a form of hemolytic anemia. There is a pseudogene for this gene on chromosome 6. Alternative splicing results in multiple transcript variants. [provided by RefSeq, Jul 2012] (NCBI Entrez Gene Database, 2040)

Increased expression (275):
FAM153A IGFL3 CELF6 SLC16A11 MAGEA4 GLYAT SLC25A45 APLN VSTM2A OR2AG2 CDKN2B CSTL1 PAX7 ALOX15 GIP SLC6A2 SCARA5 P2RY8 NTRK2 PLVAP PIGR MYT1L TPBGL GJA4 GJA3
SIX1 COL7A1 OR11H4 LYVE1 OLIG1 LILRB5 PRODH TDRD1 GLRA3 PARP10 RLN1 BRICD5 MUC20 B3GNT3 MMP28 RASSF5 PTGS1 TSHZ1 PCDH8 SFTPB CA7 SIGLEC9 RSPO1 SSTR4 TNFSF13
PLXNB3 FLI1 TRIM72 ARHGEF15 ANKRD34A BIRC7 TRPV2 CA4 THEMIS C8orf90 OR2T8 KRT86 KRT80 PDF PLCZ1 SMLR1 ASB5 C10orf53 LY6K SMTNL1 CD70 ARL14EPL KCNQ5 HTRA4 TNNC1
RTL4 H3-7 SMIM35 TMEM272 DNAAF6 TAFA3 CABCOCO1 TASL VSIR NFIX GBP4 MCHR1 GATA4 DLK2 WNT9B TEX101 VIT TMIE C5orf52 PCDHB10 PTPRB PCDHB14 IL15RA FOXD1 NCAN
CPED1 OR2A25 CCR6 HPR TMEM236 PTH RBM46 SAA1 PLB1 BARX1 CNTFR SBSN S100G PRR4 DNASE2B NPIPB9 CYP3A4 SPDYE6 PRAM1 PKHD1L1 GCOM1 GET4 PRM1 CALHM1 PLET1
ABTB1 ERCC4 ENTPD8 PCDHGA7 IL11 COL17A1 PPP1R14C CXCR6 MAMDC4 AGR2 PRSS53 HSPB9 RORC CMTM5 GBA3 NGB NPPA SLA2 EDN3 HUS1B CDC20B TNN HRCT1 CDRT15L2 EFCC1
SERPINB3 SERPINB8 ESPNL MEIS2 GPRC6A PCSK1 ETV3L PDK4 CCDC178 OR52N4 DMRTB1 GSDMC CFAP126 MOS FSHR CHRNA1 CALR3 MESP2 RIPPLY2 ERVV-1 RBM24 GFRAL AGAP2 NTN5 SLC6A20
BCL2L10 PLCD4 GSDMA FAM25G NPAS4 VWC2L IL17B CYP2C19 RAMP3 OR10G4 TMEM156 TLDC2 LHX1 TEX35 PADI4 PPP1R3G UAP1L1 GGN TCN1 CCDC89 FUT3 SOX30 GPAT2 MAEL GAD1
OR51A4 PCDHGA12 CMPK2 GPR78 FXYD3 ALDH1A1 TIE1 PITX2 LKAAEAR1 NRG2 MRPL15 DHX37 NR1H2 ZBBX CYP2C18 JPH4 PNP PIP5K1A REV1 CTDSP1 IQANK1 SLC9D1 RAB24 INF2 FBXO7
DGKB PLCG2 INTS10 SCO2 ANKUB1 DDX42 IDS EXD2 LNX1 DEPDC7 TBC1D8B LRRC7 SH2D2A BMP2 AKR1C1 C1orf210 PGAP3 PRKCI LIMA1 KATNB1 TSPAN13 OR6A2 EXD1 MBLAC1 SLC25A5
RPL39L ITGB3BP CUL4B MOSPD3 UFL1 NSUN2 BBS10 OSTF1 GRM5 SLC35A1 SLIT2 ZNF454 L3MBTL1 MPZL1 PPWD1 RPL38 USP6NL MIX23 HTR2B CTBS GTF3A PDPK1 ATP2C1 PTPRF SENP1

Decreased expression (118):
ELAPOR1, MOGAT1, KYNU, ASGR2, FAM161B, TMEM184A, NRG4, GLB1L, MED18, FRMPD1, ZBED6, TMEM86A, SLITRK3, ADGRF3, ANKRD31, PKD1L3, SYBU, CYP2E1, RIPOR1, ELFN1, FKBP7, MYH3, ZMYM6, NBPF10, ACTL6B,
CLEC6A, MPPED1, ATP2B2, CATSPERQ, CBLN1, ABCC2, BNIPL, CYP19A1, AMIGO1, SH2D4B, CDH10, NIPBL, DUOX1, IGFBP3, ZNF599, PKLR, KLHL11, GJC3, FRS3, SCT, LGALS1, PGBD2, CATSPERB, ZNF397, DNAJC11,
CLTC, CFTR, GTF2A2, CCDC200, PARP8, APOC1, MYH9, TNK2, FAT4, GRK3, MBIP, ZNF134, KCNQ4, SH3PXD2A, NARS1, FILIP1, PHF5A, ZNF497, SPTAN1, GHITM, MARCHF9, FKBP8, SRGAP2B, POGLUT3, PTPN1,
PKN1, CALD1, RIN2, AGFG2, FRS2, TMEM203, ANO10, MTHFD1L, ARIH1, TMEM18, GEMIN8, STEEP1, RNF157, HIRA, BRMS1L, SCUBE3, C1GALT1, ZNF41, ARL4C, RABIF, NCOA5, LBH, SMO, TRIM2, STX8,
ACAD11, ZNF490, NRIP3, GABRQ, PDGFA, STOM, CEACAM1, SEL1L3, HMGN2, H4C5, IDH1, RBM27, PRC1, GOSR1, NOB1, GEMIN5, SLC25A22, DAPK1
